Organism: Homo sapiens
Source: Enrichr library Diabetes Perturbations GEO 2022
Set type: genes differentially expressed in disease samples or models against controls
Resource: https://appyters.maayanlab.cloud/#/Gene_Expression_T2D_Signatures

Up-regulated or higher (167):
GEN1, KCNMB1, LMBRD2, FAM181B, MANSC4, XYLT1, ADAM22, ACKR3, COLGALT2, SIX2, ADAMTS8, TMEM130, KCNAB1, LRTM1, MUC6, HAPLN1, SRPX, SERINC4, OOEP, NUDT11, POFUT3, CCDC146, MKX, GLRA3, HOXA4,
ENPP6, NKAIN4, ALDH3B2, IL12RB2, GABRQ, SHCBP1, MOK, ANO1, PLS1, LRP11, FIGN, COL8A2, ATP4A, NTRK2, MID1IP1, TUBG2, SACK1A, ADGRB3, GJA8, FMN1, MVD, R3HDML, KISS1, BEND4, ZFP37,
CLIC3, PDE4B, CTRB1, RNFT2, FRRS1L, OTOA, NHLRC4, CCDC89, ACLY, CHAD, ADORA3, GALNTL6, ABHD12B, PTCHD4, LCOR, GPR156, ECT2L, NMNAT2, SQLE, CACNG2, SLC25A35, CLCN1, MAP3K13, GNAT2, TARM1,
NDNF, CEP85L, IFT57, PLN, FAM13C, NCAN, MOAP1, NKX2-6, FAM186A, SOBP, HTR1D, SLC15A2, TFAP2B, DLEC1, FASN, UTS2, MFAP5, FER1L6, DCLK3, GNGT1, LRRTM4, IQSEC3, BDNF, POU3F4, ATXN1,
RASL10B, TSC22D1, DMRTA1, XKRX, SLC34A2, GAPT, SRSF12, CHL1, CPA1, BMP3, SACK1F, MTCP1, SLC4A10, NUCB2, TMEM108, ZBED6, TMEM132D, BCL6, SPATS1, LEFTY1, PLA2G4F, DDI2, LRRC23, PNPLA3, SHISA3,
FAM184B, IRS1, EPB42, NWD2, ADGRG4, PARM1, TRPM5, CEMIP, CLIC5, SREBF1, ADGRF4, KLHL11, AQP3, PRSS2, TRDMT1, TNC, CHRNA4, NRIP2, CSPG4, IGDCC4, HOXB1, SCRN1, TCF24, CYB5R2, PRTG,
YBX2, PRR11, MOBP, GPAM, DERL3, COL25A1, LCT, MOGAT2, NUDT15, AFP, ACTG1, PRF1, DOK6, UBTFL1, SLC6A4, GUCA2B, DMBT1

Down-regulated or lower (175):
A4GALT, ACTC1, ADAMTS17, ADGRD1, ADIG, ADIPOQ, AK1, ALDH3A1, AMH, ANKRD34A, ANKRD55, APOD, ARHGAP22, ARHGAP8, ARMC2, ART1, ARTN, ASB11, ATP8A2, B3GALNT1, B9D1, BARX2, BCL2L15, BRICD5, BUD13,
CACNG1, CAV3, CCDC106, CCDC154, CCDC180, CCDC24, CCKAR, CCNB1, CD80, CDH7, CDKN1A, CHAC1, CHRNA9, CHST3, CHST8, CHTF18, CIDEA, CISH, CITED4, CLDN4, CLDN6, CNIH2, COL24A1, COX4I2, COX6B2,
DNAAF3, DYRK3, EDA2R, EIF4EBP3, ENKUR, EPHA4, EQTN, ESM1, ESPN, ESRP1, FAM107A, FANCD2OS, FBXL13, FBXO43, FCRL6, FGF12, FHDC1, FHL3, FOXP3, GABRB2, GAD2, GADD45G, GALNT3, GDF15, GDF9,
GLDN, GNAO1, GNG7, GPR173, GRIA3, GRIA4, HCST, HDC, IGFLR1, IGLON5, IRF4, JSRP1, KLK8, KRT13, LENEP, LMOD2, LONRF2, LPIN1, MAP3K6, MEX3B, MYH8, MYL3, MYO18B, MYOM1, NANP,
NOVA1, NOXRED1, NPM2, NR4A2, NRTN, ONECUT3, PIWIL4, PLCD4, PLK1, POU1F1, PP2D1, PPP1R3A, PRR15, PRR22, RAD54L, RBFOX3, RBM24, RCOR2, RELB, RFX2, RGS16, RGS4, RGS7, RSPH9, RSPO1,
RYR3, SAP25, SCN4A, SCUBE1, SDCBP2, SEMA6B, SERP2, SHISA7, SIM2, SLA2, SLC10A6, SLC12A3, SLC1A6, SLC1A7, SLC4A5, SLC4A9, SLC7A13, SLN, SOCS2, SPAG16, SPTBN5, ST6GALNAC2, TESPA1, TEX38, TMEFF1,
TMEM150B, TMEM156, TMEM163, TMEM255A, TMEM92, TMIGD1, TMOD1, TNFRSF13B, TNFSF13, TNFSF14, TNNI3, TUBB4A, TWIST1, UGT1A10, UGT1A8, UGT2A1, VPREB1, VSIG2, VSTM5, WNT6, WSCD2, XCL1, ZCWPW2, ZFP82, ZPR1

Gene list: GSE149468 Fasting-22Hrs Mm Liver
Study: GSE149468
